Gene set: Darolutamide_NCI-H2030
Species: Homo sapiens
Database: Harmonizome dataset Tahoe Therapeutics Tahoe 100M Perturbation Atlas
Description: Darolutamide perturbation in NCI-H2030 cell line (Tahoe Therapeutics)
Set type: drug perturbation
Association: gene-drug perturbation associations by differential expression of gene following drug perturbation
Measurement: gene expression by RNA-seq

Increased expression (100):
- HSP90AA1 (heat shock protein 90 alpha family class A member 1)
- TFPI2 (tissue factor pathway inhibitor 2)
- NPM1 (nucleophosmin 1)
- TM4SF1 (transmembrane 4 L six family member 1)
- HSP90AB1 (heat shock protein 90 alpha family class B member 1)
- TXNRD1 (thioredoxin reductase 1)
- ITGB1 (integrin subunit beta 1)
- RPS4Y1 (ribosomal protein S4 Y-linked 1)
- FGB (fibrinogen beta chain)
- HSP90B1 (heat shock protein 90 beta family member 1)
- RAD21 (RAD21 cohesin complex component)
- CAVIN1 (caveolae associated protein 1)
- HNRNPA2B1 (heterogeneous nuclear ribonucleoprotein A2/B1)
- TOP2A (DNA topoisomerase II alpha)
- CALM2 (calmodulin 2)
- ERRFI1 (ERBB receptor feedback inhibitor 1)
- ASPH (aspartate beta-hydroxylase)
- HSPA5 (heat shock protein family A (Hsp70) member 5)
- AP2B1 (adaptor related protein complex 2 subunit beta 1)
- YWHAE (tyrosine 3-monooxygenase/tryptophan 5-monooxygenase activation protein epsilon)
- NAMPT (nicotinamide phosphoribosyltransferase)
- HSPA8 (heat shock protein family A (Hsp70) member 8)
- KIF5B (kinesin family member 5B)
- SLC38A1 (solute carrier family 38 member 1)
- SPTBN1 (spectrin beta, non-erythrocytic 1)
- KDM3A (lysine demethylase 3A)
- WDR43 (WD repeat domain 43)
- YBX3 (Y-box binding protein 3)
- USP3 (ubiquitin specific peptidase 3)
- CXCL8 (C-X-C motif chemokine ligand 8)
- PPP3CA (protein phosphatase 3 catalytic subunit alpha)
- BZW1 (basic leucine zipper and W2 domains 1)
- RPLP0 (ribosomal protein lateral stalk subunit P0)
- SYNCRIP (synaptotagmin binding cytoplasmic RNA interacting protein)
- DDX5 (DEAD-box helicase 5)
- NQO1 (NAD(P)H quinone dehydrogenase 1)
- CYRIB (CYFIP related Rac1 interactor B)
- NAP1L1 (nucleosome assembly protein 1 like 1)
- AKAP12 (A-kinase anchoring protein 12)
- PTMA (prothymosin alpha)
- PABPC1 (poly(A) binding protein cytoplasmic 1)
- MYL12B (myosin light chain 12B)
- KLF6 (KLF transcription factor 6)
- FAM168A (family with sequence similarity 168 member A)
- CTNNB1 (catenin beta 1)
- EIF4A1 (eukaryotic translation initiation factor 4A1)
- NUCKS1 (nuclear casein kinase and cyclin dependent kinase substrate 1)
- PRKDC (protein kinase, DNA-activated, catalytic subunit)
- JAK1 (Janus kinase 1)
- TPX2 (TPX2 microtubule nucleation factor)
- RTN4 (reticulon 4)
- TAF1D (TATA-box binding protein associated factor, RNA polymerase I subunit D)
- EIF3H (eukaryotic translation initiation factor 3 subunit H)
- ARL6IP1 (ARL6 interacting reticulophagy regulator 1)
- ANXA2 (annexin A2)
- CENPF (centromere protein F)
- YBX1 (Y-box binding protein 1)
- HNRNPA1 (heterogeneous nuclear ribonucleoprotein A1)
- TPM3 (tropomyosin 3)
- SPAG9 (sperm associated antigen 9)
- HSPD1 (heat shock protein family D (Hsp60) member 1)
- OSBPL9 (oxysterol binding protein like 9)
- TPD52 (tumor protein D52)
- HMGB2 (high mobility group box 2)
- NUSAP1 (nucleolar and spindle associated protein 1)
- ANXA1 (annexin A1)
- RRM2 (ribonucleotide reductase regulatory subunit M2)
- ANLN (anillin, actin binding protein)
- SF3B2 (splicing factor 3b subunit 2)
- PPP2R2A (protein phosphatase 2 regulatory subunit Balpha)
- PRPF40A (pre-mRNA processing factor 40A)
- DYNC1H1 (dynein cytoplasmic 1 heavy chain 1)
- TUBB (tubulin beta class I)
- LANCL1 (LanC like glutathione S-transferase 1)
- SSB (small RNA binding exonuclease protection factor La)
- RSL1D1 (ribosomal L1 domain containing 1)
- ECT2 (epithelial cell transforming 2)
- FXR1 (FMR1 autosomal homolog 1)
- PSMD14 (proteasome 26S subunit, non-ATPase 14)
- MORF4L1 (mortality factor 4 like 1)
- PJA2 (praja ring finger ubiquitin ligase 2)
- BTAF1 (B-TFIID TATA-box binding protein associated factor 1)
- HNRNPC (heterogeneous nuclear ribonucleoprotein C)
- CSDE1 (cold shock domain containing E1)
- RACK1 (receptor for activated C kinase 1)
- ENO1 (enolase 1)
- PPP1R15A (protein phosphatase 1 regulatory subunit 15A)
- CCT5 (chaperonin containing TCP1 subunit 5)
- DHX15 (DEAH-box helicase 15)
- KHDC4 (KH domain containing 4, pre-mRNA splicing factor)
- STC1 (stanniocalcin 1)
- YWHAZ (tyrosine 3-monooxygenase/tryptophan 5-monooxygenase activation protein zeta)
- SDC4 (syndecan 4)
- IQGAP1 (IQ motif containing GTPase activating protein 1)
- NOLC1 (nucleolar and coiled-body phosphoprotein 1)
- BCLAF1 (BCL2 associated transcription factor 1)
- TMEM123 (transmembrane protein 123)
- BASP1 (brain abundant membrane attached signal protein 1)
- SERINC1 (serine incorporator 1)
- MYL12A (myosin light chain 12A)

Decreased expression (100):
MT2A GAPDH PITPNC1 PDE4D IGFBP3 THSD4 CMIP SAMD4A GRAMD1B P4HB DOCK4 HLA-B ROBO2 RPS29 FNDC3B RPS8 ERO1A RPL31 PYGL HLA-A EGFR SVIL SMOC1 SHANK2 IGF2
UBASH3B RPS6 NDRG1 VIM DOCK5 AGAP1 RPL35A CUX1 RPL28 NFAT5 TMSB10 EIF1 RPS15 RPL37A TAF15 RPS23 ARHGAP26 MAP1LC3B POLR2A RPS27 IL6 HERC4 MAP3K20 TBC1D8 RPS25
PDIA3 RPS13 RPS19 RPS11 FMNL2 RPLP1 FLNB HIVEP2 CD99 KCNMA1 PPIB MT1F KTN1 ASH1L GBE1 PCNX4 HM13 WAC ATXN1 COPA FTH1 USP36 RPL36 ANKRD11 KYNU
LAMA5 RAD51B DHRSX BAIAP2L1 NUMB RPS17 OSMR ZSWIM6 MCL1 PARD3 TPM1 RCC1 GOLGA4 STC2 S100A10 PACS1 LRCH3 GPRC5A ATG7 ASTN2 BICD1 KIF13A CTBP2 NEBL USP34
